Set: Il-10 Production Pulmonary Ilc2 GSE158983 1
Species: Mus musculus
Database: Enrichr library RNAseq Automatic GEO Signatures Mouse
Study: GSE158983
Set type: genes differentially expressed between conditions of a GEO RNA-seq study

Up-regulated or higher (250):
Actb, Actg1, Adam19, Adarb1, Adk, Afg3l2, AIM1, Akap6, Als2, Amot, Anxa2, Apobr, Arg1, Arhgap11a, Arhgap19, Arhgap23, Arhgap5, Arhgef7, Arl4a, Arl6ip1, Aspm, Ass1, Asxl1, Atp2b4, Auh,
Aurka, Aurkb, B4galnt4, Bnip3, Bub1b, Ca5b, Cad, Casp3, Castor1, Cbx5, Ccna2, Ccnb1, Ccr1, Cd24a, Cd47, Cd48, Cdc25b, Cdh17, Cdk1, Cdk6, Cenpe, Cenpf, Cep55, Cep85, Cers6,
Chd9, Cited2, Ckap2l, Cln3, Clspn, Cmtm7, Coxfa4l3, Ctla4, Ctsh, Cyp11a1, Cyp51, Dbf4, Dhcr24, Dlgap5, Dmwd, Dut, Ect2, Egln3, Egr1, Ehd2, Elmo2, Eno1, Epas1, Epcip, Epha2,
Fasn, Fdps, Fkbp1a, Focad, Fos, Fus, Gapdh, Gem, Glrx, Gnpda1, Gpd2, Gpr171, Gpr55, Gpt2, Grk2, Gsn, Gtse1, Gzma, Gzmb, H1f0, Hadh, Hc, Hells, Hilpda, Hip1,
Hip1r, Hjurp, Hmga1, Hmgb2, Hmmr, Hnrnpab, Hsd17b10, Hsp90aa1, Hsp90b1, Igkc, Il10, Il1r2, Il24, Il2ra, Il4ra, Impa2, Incenp, Iqsec2, Irag2, Itga4, Jcad, Kif11, Kif15, Kif1c, Kif20a,
Kif20b, Kif22, Klrg1, Knl1, Kpna2, Kpnb1, Lbr, Ldha, Ldoc1, Lgals1, Lif, Lig1, Lmnb1, M6pr, Map3k2, Mapk6, Mapkapk2, Mapre2, Pcm1, Mbnl3, Mki67, Mmd, Mtrnr2l7, Myb, Mybl2,
Myo6, Nap1l1, Ncapd2, Ncapg, Ndrg1, Ndst1, Nfil3, Nlrp3, Npm1, Tec, Nucks1, Nuf2, Nup210, Nup58, Nupr1, Nusap1, Pabpc1, Pclaf, Pdia6, Peg10, Pfkp, Pgam1, Pgap1, Pgk1, Phlda1,
Picalm, Pik3ap1, Pik3cg, Pik3r1, Pitrm1, Pkm, Pla2g12a, Plcd1, Plk1, Polq, Ppic, Prc1, Prep, Prpf18, Prr11, Prxl2a, Ptma, Rac1, Ran, Ranbp2, Rbbp7, Rbl2, Ripk3, Zfp36, Rps2,
Rps6ka5, Rrbp1, Rrm1, Rrm2, S100a4, S100a6, S1pr1, Sae1, Scd2, Shcbp1, Slc16a3, Slc2a3, Smc2, Smc4, Smc5, Snx5, Snx9, Srgap3, St3gal1, St3gal6, St8sia4, Stx11, Syncrip, Sytl2, Tacc3,
Tagln2, Tax1bp1, Tbc1d19, Tent5a, Tfrc, Tg, Tgfb3, Tnfrsf8, Top2a, Topbp1, Lcp1, Tpi1, Tpx2, Ttpal, Tuba1b, Tuba1c, Tubb5, Tubb6, Ube2c, Uhrf1, Vim, Ybx1, Zc3h12c, Zfp36l2, Zmiz1

Down-regulated or lower (250):
Chdh, Fyb1, Tab2, Cma1, Vipr2, Trac, Lta, Pde2a, Cd6, Sema6d, G6pdx, H2-Q4, Btg3, Stc2, Tnfsf8, Kit, Lck, Gvin1, Rasgrp1, Inpp4b, Pik3cd, Gbp6, Prkcq, Spry1, Gm8113,
Irak3, Pde7b, Cxadr, Klrb1b, Cd200r1, Ern1, Wls, Gab2, Mxd4, Pink1, Slfn1, Cd8a, Nkg7, Trim12a, Nfe2l1, Il1rl1, Tmem154, Add3, Mib2, Myo1f, Igfbp4, Itm2c, Sdc4, Ltb, Psap,
Bcl2, Itprid2, Prkch, Bcl2l11, Ipcef1, Ms4a4b, Il18r1, Treml2, Unc5b, Tgtp1, Sema4a, Nrp1, Sipa1l1, Tpsb2, Eef1a1, Sp6, Dgat2, Als2cl, Bmp7, Sh3bgrl2, Relb, Furin, C3, Mmp25, Fndc3a,
Atxn1, Prnp, Tnfrsf1b, Ahcyl2, Ctdsp2, Samd3, Tnfsf14, Lat, Il17rb, Tmem64, Il9, Mcpt8, Plxdc2, Gata2, Nfkb2, Stab2, Pxdc1, Hs3st1, P2ry1, Cd200r4, Jak2, Tox, Phf1, Gclc, Tnfaip8,
Bzw2, Ptger4, Cd3e, Pde7a, Cd2, Mpo, Il2rg, Cblb, Gclm, Lilrb4b, Gcnt1, Birc3, Dennd5a, Apbb1ip, Itgb3, Gbp2, Daam1, Cd44, Mfhas1, Trib3, Anxa1, Src, Rnf19b, Cpa3, Serpina3g,
H2-Q7, Ifi203, Klhl24, Mras, Bach2, Vwa5a, Cd96, Stat4, Cish, Tafa3, Csf2rb2, Ctsg, Slfn2, Sft2d2, Plscr1, Ric1, Foxp1, Gm15280, B2m, Faah, Itgb1, Slc7a8, Ms4a6b, Tmem176b, Sfi1,
Neurl3, Slc3a2, Stxbp6, Ftl1, Tcf12, Ifng, Hacd3, Igf1r, D16Ertd472e, Secisbp2l, Cxcl3, Polr1a, Esyt2, Zfp36l1, Ifi209, Prkd3, Sesn3, Spty2d1, Uspl1, Mdfic, Lilrb4a, Ifngr1, Aak1, Gstm1, Sell,
Arid5a, Gprin3, Ifngr2, Atf5, Txnip, Epx, Txk, Scin, Evl, Klf3, Cpd, Fut8, Gvin2, Ar, F2r, Slc6a9, St6gal1, Limd2, Il18rap, Igf2r, Tnfrsf25, Tcf7, H2-D1, Ly6e, Nqo1,
AC149090.1, Clec2i, Igtp, Tob2, H2-K1, Lyst, RP24-560O24.2, Ero1a, Thy1, Nfe2l2, Zbtb4, Sqstm1, Gramd1b, Tph1, Trgc1, Cd3d, Lpar6, Ypel3, Calcoco1, Nr1d1, Tnfaip3, Pdcd4, Pcsk1, Gprasp2, Ccdc184,
Prdx6, Ldhd, Frmd4b, Nmur1, Nfkbia, Trgc4, Sh2b3, Gata3, Il6, Man1a, Mndal, Cd3g, Gbp7, Tmem176a, Icos, Ifi27, Susd6, Rora, Niban1, Klf2, Abcb1a, Bltp3b, Arhgap26, Csf2, Ntng2
